Dazoxiben
Homo sapiens, Enrichr library LINCS L1000 Chem Pert Consensus Sigs

Set type: genes differentially expressed after treatment with a drug or compound
Resource: https://maayanlab.cloud/sigcom-lincs/#/Download

Up-regulated or higher (248):
ABCC5, ACAN, ACKR3, ACO2, ADCY3, ADI1, ADIRF, AKR7A2, ALDH4A1, ANGPTL2, AP2M1, AQP3, ARG2, ARNT2, ARPC1A, ATXN10, AUTS2, BCAM, BMI1, C2CD2, CALD1, CARD10, CAST, CCNA2, CCNB2,
CCP110, CD34, CD40, CD9, CDC42EP3, CDCP1, CDH16, CEACAM6, CELSR1, CEP55, CEP70, CETN2, CHMP6, CHST15, CIT, CNN3, COL11A1, COL5A1, COL9A2, COMT, CPB1, CPE, CREB3L2, CRNN, CRYBG1,
CSE1L, CSGALNACT1, DACH1, DEFA5, DEFA6, DEK, DGCR2, DLD, DLGAP5, DMBT1, DUSP7, E2F2, ECHDC3, ECT2, EFEMP1, EHBP1, ELF4, EMP1, EPHA2, EPHB2, EPS8, ESPL1, F3, FABP6, FAM13A,
FAM168B, FAM3C, FBLN1, FGFR2, FGFR3, FZD5, GALNT1, GALNT3, GBP1, GJA1, GLO1, GLUD1, GLUD2, GMPR, GNA11, GNAI1, GPI, GPRC5A, GPX1, GPX3, GRK2, GRWD1, GSDMB, GTPBP4, HABP2,
HAT1, HIC2, HK2, HLTF, HMGB2, HNRNPM, HPN, HSPA4, ID1, ID3, IDH1, IGFBP5, ILF2, ITGA6, ITGB1BP1, ITIH5, KCTD12, KCTD5, KIDINS220, KIF18B, KIF20A, KIF5B, KLF11, KLK10, KRAS,
KRT13, KRT6A, KRT6B, LAMA5, LEF1, LGALS3, LPAR2, LY6E, MAGEA12, MAGEA3, MAGEA6, MALL, MAOA, MCM10, MCM3, MDFIC, MDK, MECOM, MEIS2, MELK, MET, MN1, MOK, MUC4, MYLK,
MYOF, NDC80, NDNF, NDRG1, NEK2, NOTCH3, NR3C1, NXN, ODC1, ORC1, OSBPL10, P3H2, PAFAH1B1, PALM, PARP12, PCOLCE2, PDZD2, PDZRN3, PFKP, PHTF2, PKM, PLA2G4A, PLAT, PLXNA2, PNMA1,
PPL, PPP1R3C, PPP2R5E, PPP3CA, PPP4R1, PRAME, PRC1, PRKCI, PSCA, PTGER4, RACGAP1, RANBP1, RANGAP1, RAPGEF3, RBM34, RCAN2, REG1A, REG1B, REG3A, RGS12, RHCG, RHOBTB3, RIPK4, ROCK1, RRM2,
RXRA, S100A2, SCD, SDC1, SEH1L, SEMA3F, SERPINB2, SERPINI1, SHLD2, SLC19A1, SLC29A1, SLC37A4, SLIT2, SMAD6, SMARCA4, SOCS2, SOX9, SPINT1, SPRR2B, SPRR3, SQLE, SREBF2, STC1, STK39, SUN1,
TACSTD2, TATDN2, TBL1XR1, TESK1, TGFB1, TGM1, TGM3, TKT, TM4SF1, TMPRSS11E, TPPP3, TPSAB1, TPSB2, TRIB2, TSPAN12, TSPAN4, UBE2C, UPF2, WWP2, YME1L1, YWHAQ, ZNF185, ZNF395

Down-regulated or lower (241):
ABCA5, ABCA8, ABCG2, ABHD6, ACOT9, ACSS3, ADGRG2, AKAP12, AKAP7, ALDH1A1, ALDH2, ALOX5AP, AMACR, APOD, AQP9, ARG1, ARMCX3, ATP5IF1, ATP5PD, ATP6V1D, ATP8A1, ATP8B4, AZGP1, BCHE, BCL2A1,
BEX1, BEX3, BEX4, BTG1, C3, C5AR1, CADPS2, CALCA, CCDC86, CCL19, CCL20, CD52, CD96, CDH2, CDKN1A, CHFR, CHN2, CHPT1, CITED2, CKS2, CLC, CLEC7A, CLK4, COL9A3, CPVL,
CRABP1, CREM, CRK, CSF2RB, CST7, CTSS, CX3CR1, CXCL12, CXCL5, CXCL6, CXCL8, CYBA, CYP1A2, CYTIP, CYTL1, DCK, DDIT3, DEPTOR, DHRS7, DIO1, DLK1, DNAJB4, DNAJC12, EAPP, EDEM3,
EEF1A2, EGR2, ELOVL2, ENPP1, ESR1, ETNPPL, FAR2, FAXDC2, FBXO11, FCER1A, FGL1, FNBP1, FYB1, GABRP, GAL, GAP43, GAS1, GOLGA8A, GPM6B, GPR183, GRAMD2B, GREB1, GSPT2, GTPBP8, GULP1,
GYPC, HAL, HERPUD1, HOXB2, HOXB6, HOXC6, HTR2B, IDS, IFITM1, IGFBP4, IKBKE, IL17RB, IL32, INPP4B, IQGAP2, IRS2, ISCU, ISG20, ITM2A, JAKMIP2, JMJD6, KLF10, KLRK1, KRT23, LCK,
LHPP, LTF, LY75, LY96, LYN, LYVE1, LYZ, MAP1LC3B, MAP2K6, METRN, MKNK2, MRPS16, MS4A1, MS4A3, MSL2, MT1X, MYBPC1, MYOM2, NAP1L2, NAT1, NES, NFATC3, NPDC1, NPY1R, NR0B1,
NRBF2, OLFM1, OPHN1, OPN3, OXA1L, OXTR, P2RX5, PADI2, PBX1, PCNA, PDCD4, PDE8B, PEG3, PHACTR1, PIEZO2, PLA2G4C, PLEK, PLGRKT, PLP1, PLPP2, PNMA8A, PNRC1, PPM1B, PRKCQ, PROM1,
QPCT, RAB9A, RASGRP3, RASSF2, RBP1, RELB, RELN, RGS4, RHOH, RIPOR2, RLF, RP2, RPS27L, RSRP1, RUBCNL, RUFY3, S100B, SALL2, SAMSN1, SCAF4, SCG5, SCGB2A2, SEL1L3, SELENOP, SELL,
SELPLG, SERPINA3, SERPINF1, SH2B3, SH3BGR, SLC1A1, SLC27A2, SLC38A2, SLC46A3, SLC5A6, SOX10, SPP1, ST3GAL6, STAP2, STK10, STMN2, STUB1, SULT1A1, TARP, TBC1D15, TBC1D4, TCEAL2, TCF7, TF, TFPI,
THBS2, TIMP1, TLR4, TPD52L1, TSPAN13, TSPYL2, TXNIP, UCHL1, UGT2B28, VAMP1, WIPI1, YPEL5, ZBTB10, ZFAND5, ZMAT3, ZNF329
